Organism: Homo sapiens
Source: Enrichr library RNAseq Automatic GEO Signatures Human
Set type: genes differentially expressed between conditions of a GEO RNA-seq study

Up-regulated or higher (250):
AARS1, ABHD14B, ABHD18, AC004381.6, ACAD11, AFAP1L1, AGTRAP, AIDA, AIMP2, AKR1E2, ALDH1L2, ALDH2, ALDH6A1, ALG10, ALG8, ANAPC16, ANXA4, ARHGAP31, ARHGAP4, ARPIN, ASB13, ATP6V1F, ATPSCKMT, BCKDHB, BTBD2,
C14orf93, C22orf46P, CACNA2D1, CAMKK2, CAVIN3, CBX1, CBY1, CCDC92, CCM2, CD151, CD99L2, CDK5RAP3, CDKN3, CEP41, CEP57L1, CGREF1, CH507-9B2.3, CHCHD4, CHMP3, COMT, COPZ1, CPT2, CTPS1, CUEDC2, CYB5D2,
CYP2U1, CZIB, DARS2, DCAKD, DECR1, DERA, DESI1, DHRS4, DHTKD1, DIPK1A, DISC1, DNAJA3, DRC8, DTD2, EDEM3, EHHADH, ELAC1, ELOVL2, ENPP1, ERMAP, ETFB, FAHD2A, FAM234A, FAM81A, FAM86JP,
FAR2, FDXACB1, FGF1, FILIP1L, FLOT2, GAA, GEMIN5, GLI4, GNE, GNG4, GRAMD4, GSTCD, GSTZ1, GTF2H3, HADH, HAUS4, HDAC9, HDDC3, HGSNAT, HINT2, HIP1, HMBS, HMGCL, HOMEZ, HPS3,
HRH1, ICA1, IFT27, IGFBP3, IL17RD, IMPACT, INSYN2B, ITGA6, JAGN1, KATNBL1, KBTBD12, KCTD14, KCTD21, KICS2, KLHDC10, KYAT3, LDAH, LIAT1, LRRC37A17P, LRRIQ3, LYPD6, LYRM7, MACROH2A2, MAJIN, MAPKAPK5,
MARCHF2, MBTPS2, MECR, METAP1D, MOCOS, MPC1, MRPS9, MT1E, NDUFV3, NEMP2, NFU1, NIPAL2, NIPSNAP1, NMNAT1, NRK, NRSN2, NSMCE1, NUCKS1, OMA1, OR7E19P, OXLD1, PAK2, PARVB, PCK2, PCSK6,
PDE6D, PDSS2, PGAP2, PIGN, PKIA, PKP4, PLAGL1, PLD3, PMVK, PNMA2, POLR3GL, PPA2, PPARG, PPM1F, PRDM5, PRKACB, PSKH1, PTPN6, PTPN9, PUDP, PYCR3, R3HDM1, RAB3GAP2, RABL3, RAD52,
RASGEF1C, REEP3, RFT1, RHNO1, RHPN1, RIDA, RIMS2, RPS6KA3, RRM2, RUVBL1, RWDD2B, SCMH1, SDHAF4, SEPTIN3, SERPINB6, SLC13A3, SLC2A10, SLC38A10, SLFN5, SMC1B, SMIM19, SORD, SQOR, SRD5A3, ST3GAL3,
STAT5B, STEAP3, STK39, STRADA, STRADB, STYXL1, SUSD3, SYT1, TAB1, TAF12, TAF15, TANGO2, TBC1D16, TBC1D5, TDRKH, THNSL1, THOC7, TIMELESS, TMBIM4, TMEM116, TMEM177, TMEM192, TMEM218, TOP6BL, TPGS2,
TRADD, TRAP1, TRAPPC13, TTC12, TTC13, UBE2V2, UROS, VPS16, VPS41, WASF1, WDR31, WDR59, WIPF1, WWC3, XPNPEP3, ZC3H18, ZC3H8, ZDHHC13, ZDHHC16, ZFYVE28, ZKSCAN3, ZMYND11, ZNF197, ZNF76, ZRANB3

Down-regulated or lower (250):
ABCA1 ABTB2 AC004231.7 AC008268.2 AC108463.2 ACP5 ADAM17 ADAMTS12 ADGRB1 AKAP8L AKIRIN1 ALPK3 ALPP ANK1 AOC2 AOC3 APAF1 AQP1 ARL4C ATL3 ATP6V1B2 ATP8B1 ATXN1 BAMBI BEND3P3
BHLHE40 BICDL1 BIK BTG2 C1QTNF3 C2CD3 CA8 CABLES1 CACUL1 CAMK1D CCDC146 CD82 CDC42BPG CDH1 CEMIP2 CH507-42P11.2 COL16A1 CREBZF CXADR DCAF12 DCBLD1 DCP2 DEPP1 DES DHCR7
DIPK2A DOCK2 DOCK9 DRGX DUSP14 ECSCR EFEMP1 EFHD1 EFNA1 EIF4E2 EPB41L4B EPHB1 EPS8 EPS8L2 ESRP1 FAM53C FBN1 FGFBP1 FGFR3 FHIP2A FILIP1 FLCN FLT1 FN1 FNTB
FOXN3 FSTL1 FTL GABARAPL1 GDA GEM GGA2 GJB3 GLCCI1 GNAI1 GNPDA1 GPAT2 GPAT3 GPNMB GPRC5C HAP1 HERPUD1 HEXIM1 HKDC1 HMGCS1 HMOX1 HOXB6 HSPA2 ICAM1 ID3
IFI30 IFNGR1 INHBE INSIG1 ITGB8 JAG1 KATNAL1 KHDC1L KIAA1217 KLF5 KLHL24 LAMA2 LATS2 LGR4 LHFPL4 LOX LRP11 LTBP3 MAFG MARCO MED28 MFAP2 MILR1 MOAP1 MROH6
MSMO1 MT-ND2 MTND2P28 MYH15 MYO5B MYPN NAALAD2 NDRG1 NECAB3 NEDD4L NFATC2 NNMT NUAK1 OLR1 OSBPL10 OVGP1 P3H2 PAG1 PARD6B PCDH19 PCDH20 PCDHB8 PCSK9 PDGFRB PFKFB2
PIK3R3 PKP3 PLAT PLEKHA7 PLEKHB2 PPM1H PPME1 PRICKLE2 PRSS8 PSG9 PTGFRN PTGS1 PTPRJ PTX3 QTMAN RAB11FIP1 RAP1GAP RASSF3 RBM24 RFPL4A RHOBTB3 RHPN2 RNF144B RP11-159D12.5 RP11-766F14.2
RPRD1A RRAGD RUBCNL SAMD5 SAT1 SAV1 SCIN SCNN1A SDC2 SDC4 SEC24D SELPLG SEMA3B SGK1 SH3BP5L SHC3 SHISA2 SHROOM3 SLC2A3 SLC35F3 SLC7A11 SLPI SMAD6 SMAD7 SMNDC1
SNAI1 SNTB1 SNX30 SNX8 SOX15 SPANXN3 SPRYD3 SQLE SRRT STC2 STX3 STXBP6 SYNPO2 SYNPO2L TEX14 TFCP2L1 TG TGFB2 TGM1 TGM4 TINCR TLCD2 TMC8 TMEM242 TMEM52B
TMTC2 TNNT2 TP53INP1 TPST1 TRAPPC14 TRIB1 TRIM16 TRIM49 TRIM55 TRIM73 TSPAN13 TSPAN9 TSPYL2 UBFD1 UXS1 VASN VWF VXN WASF3 WDR26 WEE1 WNT5A WWTR1 ZNF20 ZNF740

Gene list: Control Zc3H18-Depleted Ovarian Cancer GSE136533 1
Study: GSE136533
